# CPC006 SKMEL28 6H-mln4924-11.1

Organism: Homo sapiens
Source: Enrichr library LINCS L1000 Chem Pert
Set type: genes differentially expressed after treatment with a drug or compound
Resource: https://clue.io/

Up-regulated or higher (75):
- NUP93 (nucleoporin 93)
- PTK2B (protein tyrosine kinase 2 beta)
- HNRNPA3 (heterogeneous nuclear ribonucleoprotein A3)
- NIPSNAP1 (nipsnap homolog 1)
- NR2F6 (nuclear receptor subfamily 2 group F member 6)
- LINC00115 (long independently transcribed non-coding RNA 115)
- CRY2 (cryptochrome circadian regulator 2)
- G6PC2 (glucose-6-phosphatase catalytic subunit 2)
- APPBP2 (amyloid beta precursor protein binding protein 2)
- TLCD3A (TLC domain containing 3A)
- BHMT2 (betaine--homocysteine S-methyltransferase 2)
- CHRNG (cholinergic receptor nicotinic gamma subunit)
- JMJD6 (jumonji domain containing 6, arginine demethylase and lysine hydroxylase)
- TMEM109 (transmembrane protein 109)
- PUM2 (pumilio RNA binding family member 2)
- RPL18 (ribosomal protein L18)
- PMVK (phosphomevalonate kinase)
- CDC14A (cell division cycle 14A)
- UBE2C (ubiquitin conjugating enzyme E2 C)
- APOC4 (apolipoprotein C4)
- ASPH (aspartate beta-hydroxylase)
- SOX11 (SRY-box transcription factor 11)
- NUFIP1 (nuclear FMR1 interacting protein 1)
- RAB5A (RAB5A, member RAS oncogene family)
- ADCK2 (aarF domain containing kinase 2)
- GNG5 (G protein subunit gamma 5)
- PMP22 (peripheral myelin protein 22)
- NUDT7 (nudix hydrolase 7)
- RETREG2 (reticulophagy regulator family member 2)
- TCF12 (transcription factor 12)
- ALOX12B (arachidonate 12-lipoxygenase, 12R type)
- NPBWR2 (neuropeptides B and W receptor 2)
- ALDOB (aldolase, fructose-bisphosphate B)
- ILF3 (interleukin enhancer binding factor 3)
- DNAH9 (dynein axonemal heavy chain 9)
- CDKN1B (cyclin dependent kinase inhibitor 1B)
- PLS1 (plastin 1)
- ASGR2 (asialoglycoprotein receptor 2)
- RBM15B (RNA binding motif protein 15B)
- MELK (maternal embryonic leucine zipper kinase)
- ARHGAP22 (Rho GTPase activating protein 22)
- CDHR1 (cadherin related family member 1)
- GRN (granulin precursor)
- BRCA2 (BRCA2 DNA repair associated)
- ERGIC3 (ERGIC and golgi 3)
- KHDRBS3 (KH RNA binding domain containing, signal transduction associated 3)
- CDC42EP1 (CDC42 effector protein 1)
- CALU (calumenin)
- AKAP8 (A-kinase anchoring protein 8)
- DYRK1A (dual specificity tyrosine phosphorylation regulated kinase 1A)
- ANO10 (anoctamin 10)
- DCHS1 (dachsous cadherin-related 1)
- ABCG1 (ATP binding cassette subfamily G member 1)
- ASS1 (argininosuccinate synthase 1)
- SYNGR3 (synaptogyrin 3)
- ALOX12 (arachidonate 12-lipoxygenase, 12S type)
- DMAC2 (distal membrane arm assembly component 2)
- PRY (PTPN13 like Y-linked)
- MYLK (myosin light chain kinase)
- GARRE1 (granule associated Rac and RHOG effector 1)
- RAP2A (RAP2A, member of RAS oncogene family)
- FOXJ3 (forkhead box J3)
- TOMM70 (translocase of outer mitochondrial membrane 70)
- IGHM (immunoglobulin heavy constant mu)
- KCNJ16 (potassium inwardly rectifying channel subfamily J member 16)
- PDE4DIP (phosphodiesterase 4D interacting protein)
- MTCL1 (microtubule crosslinking factor 1)
- PAIP1 (poly(A) binding protein interacting protein 1)
- EPS8 (EGFR pathway substrate 8, signaling adaptor)
- KIR3DL1 (killer cell immunoglobulin like receptor, three Ig domains and long cytoplasmic tail 1)
- ERLIN1 (ER lipid raft associated 1)
- KAT7 (lysine acetyltransferase 7)
- HNF4A (hepatocyte nuclear factor 4 alpha)
- XK (X-linked Kx blood group antigen, Kell and VPS13A binding protein)
- HSPH1 (heat shock protein family H (Hsp110) member 1)

Down-regulated or lower (78):
- AKR7A2 (aldo-keto reductase family 7 member A2)
- ZNF148 (zinc finger protein 148)
- PTPN12 (protein tyrosine phosphatase non-receptor type 12)
- AP1S1 (adaptor related protein complex 1 subunit sigma 1)
- EPAS1 (endothelial PAS domain protein 1)
- CDC14B (cell division cycle 14B)
- SEC23A (SEC23 homolog A, COPII component)
- SEC63 (SEC63 protein translocation regulator)
- NFIB (nuclear factor I B)
- HTR5A (5-hydroxytryptamine receptor 5A)
- RREB1 (ras responsive element binding protein 1)
- BID (BH3 interacting domain death agonist)
- ENPP1 (ectonucleotide pyrophosphatase/phosphodiesterase 1)
- CCND2 (cyclin D2)
- ADAMTS7 (ADAM metallopeptidase with thrombospondin type 1 motif 7)
- EIF1AX (eukaryotic translation initiation factor 1A X-linked)
- ENDOU (endonuclease, poly(U) specific)
- AP2S1 (adaptor related protein complex 2 subunit sigma 1)
- AP1S2 (adaptor related protein complex 1 subunit sigma 2)
- DKK3 (dickkopf Wnt signaling pathway inhibitor 3)
- LINC01565 (long independently transcribed non-coding RNA 1565)
- SLC26A1 (solute carrier family 26 member 1)
- PTPRO (protein tyrosine phosphatase receptor type O)
- ZNF83 (zinc finger protein 83)
- CAPG (capping actin protein, gelsolin like)
- EFCAB11 (EF-hand calcium binding domain 11)
- PCM1 (pericentriolar material 1)
- CHMP3 (charged multivesicular body protein 3)
- EI24 (EI24 autophagy associated transmembrane protein)
- SHTN1 (shootin 1)
- CROCCP3 (CROCC pseudogene 3)
- CYP3A43 (cytochrome P450 family 3 subfamily A member 43)
- ATP5PF (ATP synthase peripheral stalk subunit F6)
- IL16 (interleukin 16)
- PTPRF (protein tyrosine phosphatase receptor type F)
- ATP2B2 (ATPase plasma membrane Ca2+ transporting 2)
- ZNF329 (zinc finger protein 329)
- CDK10 (cyclin dependent kinase 10)
- SUV39H1 (SUV39H1 histone lysine methyltransferase)
- HNRNPH2 (heterogeneous nuclear ribonucleoprotein H2)
- WBP1L (WW domain binding protein 1 like)
- GMDS (GDP-mannose 4,6-dehydratase)
- VAMP3 (vesicle associated membrane protein 3)
- NABP1 (nucleic acid binding protein 1)
- AFF1 (ALF transcription elongation factor 1)
- PPP2R5D (protein phosphatase 2 regulatory subunit B'delta)
- BAG3 (BAG cochaperone 3)
- ATXN1 (ataxin 1)
- CCHCR1 (coiled-coil alpha-helical rod protein 1)
- CLCA2 (chloride channel accessory 2)
- CALU (calumenin)
- ATP5MJ (ATP synthase membrane subunit j)
- KIAA0319L (KIAA0319 like)
- SMNDC1 (survival motor neuron domain containing 1)
- ECPAS (Ecm29 proteasome adaptor and scaffold)
- MSX1 (msh homeobox 1)
- CACNA1I (calcium voltage-gated channel subunit alpha1 I)
- CAMSAP1 (calmodulin regulated spectrin associated protein 1)
- CNOT8 (CCR4-NOT transcription complex subunit 8)
- APMAP (adipocyte plasma membrane associated protein)
- CHRD (chordin)
- ZNF821 (zinc finger protein 821)
- CANX (calnexin)
- DZIP1 (DAZ interacting zinc finger protein 1)
- ATP6V0A1 (ATPase H+ transporting V0 subunit a1)
- ANGPT2 (angiopoietin 2)
- AQP1 (aquaporin 1 (Colton blood group))
- TMEM230 (transmembrane protein 230)
- LAMB4 (laminin subunit beta 4)
- TMT1A (thiol methyltransferase 1A)
- ARID4A (AT-rich interaction domain 4A)
- HLA-DRA (major histocompatibility complex, class II, DR alpha)
- OPRM1 (opioid receptor mu 1)
- KLHL22 (kelch like family member 22)
- KLHL23 (kelch like family member 23)
- SMYD3 (SET and MYND domain containing 3)
- MLX (MAX dimerization protein MLX)
- ANKRA2 (ankyrin repeat family A member 2)
